Organism: Homo sapiens
Source: Enrichr library LINCS L1000 Chem Pert
Set type: genes differentially expressed after treatment with a drug or compound
Resource: https://clue.io/

Up-regulated or higher (18):
- CENPE (centromere protein E)
- CHAC1 (ChaC glutathione specific gamma-glutamylcyclotransferase 1)
- CPS1 (carbamoyl-phosphate synthase 1)
- DDIT4 (DNA damage inducible transcript 4)
- DNAJC12 (DnaJ heat shock protein family (Hsp40) member C12)
- E2F2 (E2F transcription factor 2)
- ECI2 (enoyl-CoA delta isomerase 2)
- ELOVL5 (ELOVL fatty acid elongase 5)
- ETNK1 (ethanolamine kinase 1)
- FEZ2 (fasciculation and elongation protein zeta 2)
- IGFBP6 (insulin like growth factor binding protein 6)
- KIF14 (kinesin family member 14)
- NEK2 (NIMA related kinase 2)
- NFIL3 (nuclear factor, interleukin 3 regulated)
- RHOB (ras homolog family member B)
- TSC22D3 (TSC22 domain family member 3)
- TXNIP (thioredoxin interacting protein)
- VCAM1 (vascular cell adhesion molecule 1)

Down-regulated or lower (32):
- EIF1AY (eukaryotic translation initiation factor 1A Y-linked)
- TNS3 (tensin 3)
- TFRC (transferrin receptor)
- RGCC (regulator of cell cycle)
- DDX3Y (DEAD-box helicase 3 Y-linked)
- ITGAM (integrin subunit alpha M)
- IGFBP7 (insulin like growth factor binding protein 7)
- LGALS3 (galectin 3)
- AMOTL2 (angiomotin like 2)
- CITED2 (Cbp/p300 interacting transactivator with ED-rich tail 2)
- KRT18 (keratin 18)
- CXADR (CXADR cell adhesion molecule)
- PDGFC (platelet derived growth factor C)
- CHN1 (chimerin 1)
- FOSL1 (FOS like 1, AP-1 transcription factor subunit)
- TUBB6 (tubulin beta 6 class V)
- CADM1 (cell adhesion molecule 1)
- S100A10 (S100 calcium binding protein A10)
- DNAJC15 (DnaJ heat shock protein family (Hsp40) member C15)
- CYP4B1 (cytochrome P450 family 4 subfamily B member 1)
- PLK2 (polo like kinase 2)
- PHLDA1 (pleckstrin homology like domain family A member 1)
- AREG (amphiregulin)
- NETO2 (neuropilin and tolloid like 2)
- LAMP3 (lysosome associated membrane protein 3)
- GREM1 (gremlin 1, DAN family BMP antagonist)
- ADM (adrenomedullin)
- EDN1 (endothelin 1)
- VCAN (versican)
- SDC4 (syndecan 4)
- PHLDA2 (pleckstrin homology like domain family A member 2)
- SFTPC (surfactant protein C)

Gene set: LJP005 HS578T 3H-PF-477736-0.37
